# Fedratinib (hydrochloride hydrate)_HepG2/C3A

Organism: Homo sapiens
Source: Harmonizome dataset Tahoe Therapeutics Tahoe 100M Perturbation Atlas
Set type: drug perturbation
Association: gene-drug perturbation associations by differential expression of gene following drug perturbation
Measurement: gene expression by RNA-seq

Fedratinib (hydrochloride hydrate) perturbation in HepG2/C3A cell line (Tahoe Therapeutics)

Increased expression (100):
SDC4, AKAP12, SERPINE1, SPTBN1, DSPP, PLOD2, ITGA2, HSP90AB1, C3, AFDN, ASPH, PABPC1, SAMD4A, PLCB1, PTTG1IP, DCBLD2, HNRNPA1, EIF3A, HIVEP2, LDHA, FNDC3B, APLP2, GBE1, PCBP2, MYH9,
TF, SORL1, ENO1, EEF1A1, TRIO, VEGFA, DIAPH1, EEF2, FLNB, UACA, WNK1, P4HA1, EIF4A2, ACTG1, VCL, CPE, SLC2A3, DHRS2, TNS1, ERRFI1, HSP90B1, DNAJC5, UBR4, KIF1B, SVIL,
GOLGA4, CPEB4, EPS8, SPATS2L, ADAM9, MBNL2, SLC38A2, JAG1, AKAP13, MYO6, PLIN2, PSME4, TCIM, DSCAM, BCL2L1, CANX, NPM1, DST, ITCH, CCNY, FAT1, FOXO1, CLIC4, DDIT4, CTNNA1,
SRRM1, PRRC2C, ID2, ANKRD10, HSP90AA1, CYTH1, ITGAV, SET, LPP, ARFGEF3, FMNL2, SMURF2, EIF4B, RALGAPA2, PAWR, TPM3, GRB10, RPL3, MAPK6, SMAD3, CCNL1, ASAP2, LRRC1, PHLDA1, KDM4C

Decreased expression (100):
- GPC3 (glypican 3)
- FTL (ferritin light chain)
- SERPINA3 (serpin family A member 3)
- TIMP1 (TIMP metallopeptidase inhibitor 1)
- TMSB10 (thymosin beta 10)
- RPS24 (ribosomal protein S24)
- GAPDH (glyceraldehyde-3-phosphate dehydrogenase)
- NKD1 (NKD inhibitor of Wnt signaling pathway 1)
- IGFBP1 (insulin like growth factor binding protein 1)
- TNFSF14 (TNF superfamily member 14)
- LRMDA (leucine rich melanocyte differentiation associated)
- APOA2 (apolipoprotein A2)
- IGF2 (insulin like growth factor 2)
- A2M (alpha-2-macroglobulin)
- GPC6 (glypican 6)
- RPLP1 (ribosomal protein lateral stalk subunit P1)
- TM4SF1 (transmembrane 4 L six family member 1)
- RPL35A (ribosomal protein L35a)
- SOX5 (SRY-box transcription factor 5)
- RPL34 (ribosomal protein L34)
- RPS8 (ribosomal protein S8)
- TPT1 (tumor protein, translationally-controlled 1)
- PTCHD4 (patched domain containing 4)
- SNTB1 (syntrophin beta 1)
- RRBP1 (ribosome binding protein 1)
- APOE (apolipoprotein E)
- ZBTB20 (zinc finger and BTB domain containing 20)
- MT2A (metallothionein 2A)
- ITPR2 (inositol 1,4,5-trisphosphate receptor type 2)
- TFPI (tissue factor pathway inhibitor)
- ROBO1 (roundabout guidance receptor 1)
- SYN3 (synapsin III)
- RPL31 (ribosomal protein L31)
- RACK1 (receptor for activated C kinase 1)
- ACSL4 (acyl-CoA synthetase long chain family member 4)
- SERPINA1 (serpin family A member 1)
- RPS21 (ribosomal protein S21)
- DLG1 (discs large MAGUK scaffold protein 1)
- FABP1 (fatty acid binding protein 1)
- UBE2D2 (ubiquitin conjugating enzyme E2 D2)
- RPS23 (ribosomal protein S23)
- AMBP (alpha-1-microglobulin/bikunin precursor)
- PNRC1 (proline rich nuclear receptor coactivator 1)
- RPL12 (ribosomal protein L12)
- RPS6 (ribosomal protein S6)
- RPL11 (ribosomal protein L11)
- KRT23 (keratin 23)
- RPL38 (ribosomal protein L38)
- RPL28 (ribosomal protein L28)
- ESF1 (ESF1 nucleolar pre-rRNA processing protein)
- TMEM123 (transmembrane protein 123)
- FTH1 (ferritin heavy chain 1)
- RPS19 (ribosomal protein S19)
- SLC6A14 (solute carrier family 6 member 14)
- TBCK (TBC1 domain containing kinase)
- RPL32 (ribosomal protein L32)
- CDK6 (cyclin dependent kinase 6)
- FARP1 (FERM, ARH/RhoGEF and pleckstrin domain protein 1)
- ACTN4 (actinin alpha 4)
- NPAS2 (neuronal PAS domain protein 2)
- RPL27A (ribosomal protein L27a)
- SCD (stearoyl-CoA desaturase)
- MAML2 (mastermind like transcriptional coactivator 2)
- PHF14 (PHD finger protein 14)
- MBNL3 (muscleblind like splicing regulator 3)
- CALM2 (calmodulin 2)
- CHST15 (carbohydrate sulfotransferase 15)
- MARCKS (myristoylated alanine rich protein kinase C substrate)
- GNAS (GNAS complex locus)
- OSMR (oncostatin M receptor)
- NPR2 (natriuretic peptide receptor 2)
- RPL37A (ribosomal protein L37a)
- LMCD1 (LIM and cysteine rich domains 1)
- DNAH17 (dynein axonemal heavy chain 17)
- CST3 (cystatin C)
- NCOA7 (nuclear receptor coactivator 7)
- RPL13A (ribosomal protein L13a)
- PTPRK (protein tyrosine phosphatase receptor type K)
- ITFG1 (integrin alpha FG-GAP repeat containing 1)
- CP (ceruloplasmin)
- STAT1 (signal transducer and activator of transcription 1)
- H1-0 (H1.0 linker histone)
- RPLP2 (ribosomal protein lateral stalk subunit P2)
- RPL10A (ribosomal protein L10a)
- IER3 (immediate early response 3)
- CCND1 (cyclin D1)
- S100A10 (S100 calcium binding protein A10)
- ARID3A (AT-rich interaction domain 3A)
- RPS11 (ribosomal protein S11)
- RPL27 (ribosomal protein L27)
- RPS25 (ribosomal protein S25)
- ARL5A (ARF like GTPase 5A)
- RPS14 (ribosomal protein S14)
- TBCA (tubulin folding cofactor A)
- RPS5 (ribosomal protein S5)
- UGP2 (UDP-glucose pyrophosphorylase 2)
- TLK1 (tousled like kinase 1)
- RPS29 (ribosomal protein S29)
- NFIA (nuclear factor I A)
- YWHAB (tyrosine 3-monooxygenase/tryptophan 5-monooxygenase activation protein beta)
